Organism: Homo sapiens
Source: Harmonizome dataset Carcinogenome Chemical Perturbation Carcinogenicity Signatures
Set type: small molecule perturbation
Association: gene-small molecule perturbation associations by differential expression of gene following small molecule perturbation
Measurement: gene expression by L1000 assay

Increased expression (7):
ACAA1 VAV3 KLHL21 GFOD1 CNRIP1 NOTCH1 DNAJC15

Decreased expression (8):
- HMG20B (high mobility group 20B)
- KIF14 (kinesin family member 14)
- MAP4K4 (mitogen-activated protein kinase kinase kinase kinase 4)
- GDF15 (growth differentiation factor 15)
- NRIP1 (nuclear receptor interacting protein 1)
- CDH15 (cadherin 15)
- DNAJA3 (DnaJ heat shock protein family (Hsp40) member A3)
- ASPM (assembly factor for spindle microtubules)

Gene list: CRCGN016_MCF10A.WT.HP_24H:N04
glycidol 101.3 um perturbation at 24 h in MCF10A.WT.HP (Carcinogenome)
